CPC017 MCF7 24H-dienestrol-10.0
Homo sapiens, Enrichr library LINCS L1000 Chem Pert

Set type: genes differentially expressed after treatment with a drug or compound
Resource: https://clue.io/

Up-regulated or higher (21):
PRAF2, TNFRSF25, GLI2, GAPDH, ESRRA, CEP85, APOE, JHY, TAF1A, ASMTL, POP4, RAD50, ARHGAP28, PTK2B, UBQLN2, ASAP2, ATP2B1, EI24, TCERG1, HNF4A, ARHGEF10

Down-regulated or lower (11):
ACTL7B ANKRD2 CASKIN2 CDC14B EPB41L2 FXYD3 IPO7 ITGA4 VIPAS39 ZSCAN18 ZSCAN2
